Organism: Homo sapiens
Source: Harmonizome dataset LINCS L1000 CMAP Signatures of Differentially Expressed Genes for Small Molecules
Set type: small molecule perturbation
Association: gene-small molecule associations by differential expression of gene following small molecule perturbation
Measurement: gene expression by L1000 assay

Increased expression (46):
MFAP5, CHAC1, COMP, SLC38A1, APOD, SQLE, CLEC3B, DDIT4, GARS1, 1060P11.3, IFI27, CTH, INHBE, MTHFD2, PSAT1, ASS1, SLC7A11, FHL1, SERPINE1, SHMT2, ASNS, S100A2, PCK2, CEBPG, EPAS1,
IL1B, CRABP1, HAPLN1, MARS1, SST, STC2, ACTA2, ATF4, MYO1D, SLC7A5, NUPR1, TRIB3, HMOX1, PHGDH, AARS1, ADIRF, ABAT, UPP1, IGFBP2, ACAT2, TARS1

Decreased expression (13):
DMD RARRES1 BNIP3 CX3CR1 S100A12 GNAL TCN1 LDHB S100A9 VCAN WNT5A PLK2 LTF

Gene set: BRD-K20168484_1h-indole-2-propanoic acid, 1-[(4-chlorophenyl)methyl]-3-[(1,1-dimethylethyl)thio]-alpha,alpha-dimethyl-5-(1-methylethyl)- [cas]_PC3_24.0_h_10.0_um
